MZT2A
Homo sapiens, CM4AI KOLF21J CRISPRi Gene Perturbation Atlas, Harmonizome

Up-regulated genes (198):
ABCD2 ACOT8 ACTL8 ADGRE1 AKR1C2 AMHR2 AMPD3 ANXA10 AP1S3 APOA2 AQP9 ARMCX2 ARPIN ASB15 ASCL1 ATP6V0D2 BFSP2 BRI3 BUD23 C10orf53 C11orf98 C19orf67 C21orf140 CALML6 CAPN12
CAPSL CARD14 CASP4 CCDC13 CCDC181 CCNO CD8B2 CEACAM21 CFAP20 CFAP96 CFAP97D2 CFHR3 CGB3 CIMAP1B CIMIP1 CLIC3 CLNK CLPS CLRN2 CPA3 CREBBP CRYGA CRYGB CWC15 CXCR6
CXorf65 CYP2W1 DDO DLX3 DMRT1 DMTN DNAJC24 EGLN1 ERICH3 ERICH4 ERMN FABP2 FAM90A24 FRK FUT6 GALP GDF7 GGCT GGT7 GJC2 GNAT3 GOLGA6L7 GOLGA7B GOLGB1 GPR149
GPR157 H2BW2 H3C14 H3C3 HAMP HCRTR2 HEPN1 HES2 HEXB HOPX HRG HSPB9 IL33 ITGA8 ITGBL1 ITK KLHL6 LELP1 LEUTX LHX3 LOC102724877 LOC128125816 MAB21L1 MAP3K10 MAP3K19
MOS MOV10L1 NADK NANOGNB NEU4 NEURL3 NKPD1 NOS1AP NOTCH2NLB NPC2 NRXN3 NUTM2D OLIG3 ONECUT3 OR13C3 OR2AJ1 OR2L5 OR5B2 OR6F1 P2RX6 PARP14 PAX9 PCDHGA2 PDC PIK3R1
PIP4K2A PKDREJ PLA1A PLCH2 PLEC PODXL POTEJ POU2AF1 POU3F2 PPP1R13L PRH2 PTGFR QRFP RAB6C RAET1E RAX RBM39 RCOR2 REELD1 REM2 RGS9BP RNF183 RPS16 S100A6 SASH3
SCPPPQ1 SDC2 SELE SELL SEPTIN14 SETX SIGLEC11 SLC17A3 SLC28A2 SLC30A4 SLC39A5 SLC5A1 SLC5A8 SLC6A20 SLC9A3 SLCO1B3 SMARCA4 SMIM5 SOST SPRR1B SPTSSB SRF SUPT3H SYNE3 TBC1D26
TBX3 TCF7L2 TDRD9 TEKT1 TEX35 TM4SF1 TM4SF20 TMEM185A TMEM191B TMPRSS15 TNFRSF19 TNFSF8 UCP1 ULBP1 UNC13C VSTM4 VWA2 VWA3B WIPI2 WNK4 ZNF320 ZNF467 ZNF512
